LJP006 BT20 24H-PD-0325901-3.33
Homo sapiens, Enrichr library LINCS L1000 Chem Pert

Set type: genes differentially expressed after treatment with a drug or compound
Resource: https://clue.io/

Up-regulated or higher (51):
TMEM100 WIPI1 CA12 ZNF331 COL1A2 DSP PCK2 SLC4A4 TSC22D3 TLR4 FPR1 KRT19 COL3A1 ABAT RHOBTB1 FYB1 AQP3 C3 RARRES1 AGL LTF WIF1 ACSL1 DACH1 S100A8
ABHD4 GLUL HMOX1 POSTN ALB TMT1A PLAAT4 PRUNE2 SCNN1A SLC11A2 RGS2 TNS1 CLIC5 PDZK1IP1 C5AR1 AZGP1 SELENOP STK38 GPX3 IDH2 TNFSF10 EMX2 HLA-DMA CFB SELENBP1
HSPB8

Down-regulated or lower (43):
SFRP4 UPP1 ITGB5 IER2 CDC42 DUSP4 DKK3 CD44 YWHAE FOSL1 ACD FLNA PPA1 CSRP1 JUN AKR1C2 IER3 HPRT1 EGFR SUPV3L1 GALNT7 CAVIN1 PHLDA2 RANBP1 TNFRSF10B
NT5E SYNJ2 PFKP CAV1 C2CD5 PRDX4 AKR1C1 ANO1 GEM AK4 MAFF LYPLA1 SPRED2 OLA1 ENO1 CCND1 TBC1D9B SPRY2
